IFT46
Homo sapiens, CM4AI KOLF21J CRISPRi Gene Perturbation Atlas, Harmonizome

Up-regulated genes (245):
ABCC9, ABHD11, ABHD14A, ACAN, ACBD3, ACY3, ADAM9, ADGRL3, ALOXE3, ANGEL2, ANKRD23, ANPEP, ARHGAP8, ASB15, ASGR2, ASPM, ATP13A4, ATP4B, AZU1, B3GALT2, BAHCC1, BATF2, BCOR, BIRC5, BSND,
BTBD16, BUB3, C10orf143, C11orf96, C13orf42, C5orf58, C8orf48, CA3, CAGE1, CALY, CARD16, CCNA1, CCNI2, CDKN2A, CEMP1, CEP152, CER1, CFAP157, CFAP299, CFB, CHURC1, CIMAP3, CKAP5, CLEC4A, CLUL1,
CNTNAP4, COBL, COLEC10, CRAT, CSF1R, CYP2A6, CYP2E1, CYP3A4, DDB1, DDX60, DEGS2, DENND5B, DMKN, DNAJB13, DPP10, DPP4, EBF2, ELFN2, ENPP6, ERICH3, F5, FADS6, FAM81B, FAT3, FBP1,
FBXO15, FBXO40, FCER1G, FCRLB, FOXH1, FRK, FSCN3, FTO, FXYD3, GHRL, GLUD2, GMEB1, GML, GNG8, GNL2, GOLGA6L4, GOLGA8T, GPAT2, GPR160, GPR35, GPX2, GTSF1, GULP1, H1-0, HAMP,
HCN2, HES7, HHEX, HKDC1, HMGN5, HMMR, HNF4A, HORMAD1, HSPB6, IFIT3, IFITM2, ILDR2, INHBA, IQSEC1, IQSEC3, ITGAL, IZUMO4, JUN, KCNV1, KCTD19, KIF19, KLHDC3, KLHL20, KLK3, KRT86,
LBHD1, LCN15, LGI1, LGSN, LMO2, LRIT3, LRRC55, LRRC61, LRRC73, LRRIQ3, LRRIQ4, LURAP1L, LY96, LYL1, MAGEB17, MAPK8IP2, MEIS1, MGARP, MINAR2, MINDY4B, MISP, MRC1, MSC, MYH15, MYO9A,
NCBP2L, NGEF, NGF, NKD2, NOL6, NPIPB13, NPNT, NRSN1, NRXN3, NXPE4, NXPH4, OGN, OLAH, OR10A2, OR2A1, OR2A25, OR2AG2, PA2G4, PADI4, PASD1, PAX7, PCDHB4, PCDHGA1, PCDHGA11, PLAAT2,
PLCD4, PLEK2, PLGLB1, PLPP4, PPEF2, PPP1R13B, PPP1R3C, PRORP, PROX2, PRRX1, PSORS1C1, PVALEF, RAG2, RBM46, RMI2, RNF222, RPL27, RSAD1, S100A2, SAMD5, SBSN, SLC17A6, SLC22A8, SLC25A41, SLC2A2,
SLC43A3, SLC45A2, SLC6A12, SLC6A18, SLC8A3, SLIT2, SMPD1, SNX31, SOX30, SPATA32, SPATA9, SPATS2L, SPC25, SPMIP2, SPP2, STIM1, STRN, SYT5, TAF7L, TBX6, TEX101, TIPARP, TLDC2, TM6SF1, TMEM176B,
TMPRSS6, TNFSF4, TRIM14, TRPM2, TSGA10IP, TSPAN1, TSPAN32, TTLL10, TUBA3D, TULP3, TXLNB, UBR2, UNC93A, UPK3B, UPRT, UST, WNT9B, XIRP2, ZEB2, ZNF396
